# MT-ND6

Organism: Homo sapiens
Source: CM4AI KOLF21J CRISPRi Gene Perturbation Atlas, Harmonizome

Up-regulated genes (227):
ACSL5 ACSM1 ACTR2 ACTR3C ADAD2 ADGRF5 AGPAT5 AIF1L AKAP3 AMPD1 ANGPTL8 ANXA13 APBB3 AQP9 ARGFX ARL13A ATP1A4 BATF2 BEND2 BMP5 BNC1 BRINP2 C17orf113 C1orf94 C22orf31
C2CD4B C4orf50 C7 CACNB3 CALCA CATSPER3 CCDC30 CCT4 CELA1 CENPA CFAP47 CFC1 CHRM1 CHST5 CIAO2A CIAO2B CLRN2 CMTM2 COL6A2 CREB3L4 CROCC2 CST11 CTSC CX3CR1 DAW1
DCAF10 DCAF4L1 DHRS9 DHX57 DLX3 DRC7 DUOX2 DYNC1LI1 DYNLRB2 EDN1 EEF1D EPGN ERAP2 ERICH6B ERMN F7 FABP12 FAM246C FAM81B FAM9B FATE1 FBXO40 FGF17 FNDC11 FOXR1
GAGE10 GAS2L1 GBP1 GDF10 GLRA1 GOLM1 GPR150 GREB1 GSTZ1 GZMM H1-6 H2BC3 HBD HGFAC HIGD2B HMGCS2 HNF1A HOXB3 HPR HRH4 HSP90AB1 HTR3E ICAM4 IFFO2 IFIT2
IFNGR2 IGFL3 IL26 ITGAX ITPRID1 KCNA6 KCNE2 KCNJ15 KIAA0040 KLHL33 KRTAP4-6 LDHAL6B LGI1 LIPC LIPG LMOD2 LMX1B LRIT1 LRRC31 LYVE1 MAGEH1 MAMDC2 MB MC1R MCHR1
MFAP5 MIOX MORC1 MOV10L1 MPC1 MSMP MYADML2 MYF6 MYO16 NACA2 NAV1 NEUROD2 NLRP7 NMUR2 NNMT NOTCH2NLB NOTCH2NLR NR0B1 NRROS NT5C3B NT5DC4 OR2H1 OR51B5 OR56B1 OR56B2
OR8J1 PARL PARVG PCDH20 PCDHGA11 PCDHGB4 PIH1D2 PIP4K2B PLA2G5 PLAAT2 PLBD1 PLET1 PPIL1 PPP1R14C PPP1R3G PRDM16 PRICKLE4 PRKCA PRORP PRPS1 PSTPIP2 PTP4A1 PTPN20 PTPN22 PTPRC
RAB7B RHBDL2 RHO RIPPLY2 RSPH10B2 SASH3 SELPLG SERPINC1 SET SETD2 SFRP5 SHE SHISA3 SLC23A1 SLC2A5 SLC30A10 SLC33A2 SLITRK1 SMCO1 SMPD1 SOX10 SPATA31A1 SPATA46 SPDEF SPMIP11
SRSF8 SSUH2 TAS2R5 TBATA TDG TEDDM1 TG TIMMDC1 TM4SF1 TMEM215 TMEM230 TMEM235 TMPRSS13 TRIM15 TSNAXIP1 TSTD1 TXNDC17 UBE2C VBP1 VCX3B VMO1 VPREB3 ZNF132 ZNF492 ZNF548
ZNF565 ZNF804A
